CPC016 NPC 24H-pi 828-10.0
Homo sapiens, Enrichr library LINCS L1000 Chem Pert

Set type: genes differentially expressed after treatment with a drug or compound
Resource: https://clue.io/

Up-regulated or higher (82):
AAGAB, ACOX3, ADCY9, AOX1, ARHGAP19, BAG3, CACNA1G, CACNB2, CEBPZ, CEP104, COL1A2, CRELD2, CTBP2, CTNNAL1, CTRB2, CTSE, CYTH1, DICER1, DPF2, ENOSF1, FAS, FOXO3, GAPDH, GNL3L, GPR137,
H2BC8, IL12A, IL6ST, IREB2, ITGB1BP1, ITPK1, ITPR1, KAT7, KAZN, KHDRBS3, KIF22, KLF3-AS1, KPNB1, LIPA, LMX1B, MAU2, MEIS3P1, MTMR4, MVB12B, NASP, NBR1, NFIB, NFKBIB, NPAS1, NPRL3,
NR4A2, NRIP3, NRXN2, NRXN3, PIGF, PLXNB2, PNP, POU4F2, PPP1R7, PRDM2, PRDM4, PROM1, PTMA, RB1, RELB, SIGLEC8, SPICE1, SYNRG, TAPBPL, TBC1D1, TBX10, TDRD3, TGM2, TJAP1, TPI1,
WASHC3, WSB1, XRCC4, ZKSCAN5, ZNF10, ZNF365, ZNF768

Down-regulated or lower (96):
RAB31, CIAO3, DHRS2, ESRRA, CADM4, BNC2, ZNF783, RAI14, AQP1, IGFBP1, EXTL1, PSMC6, SENP6, PVRIG, DIAPH1, RRP8, ACRV1, SNCA, ZNF787, AP1S2, CYP1A1, DUS2, CPNE6, ZNHIT3, ZNHIT6,
PIP4K2B, RBM15B, DNAH17, PUM2, COPE, ACOT9, DOCK6, CEBPE, VCAN, BCL7A, EPS8L2, DPM3, PLP1, H2AZ1, CASP10, BAX, AP1S1, STAMBP, EDA, NOP14-AS1, CD53, VIPAS39, ASS1, ABCF3, ZSCAN12,
FGFR2, ZNF79, FKBP14, IARS2, STAT5B, AMMECR1, C6orf62, FOXD2, BBX, FAM222B, ACSL5, GDI2, HMGCS1, MYL9, AKT1, CTNND1, ZNHIT2, HFE, AMIGO2, ADAM28, FAM120A, CREB1, SLC35F6, CCKAR, EIF4A1,
EED, SGCB, CYP20A1, ARTN, TSEN2, H2AC11, GRID2, AKR1C1, ERG, COL8A1, DIAPH2-AS1, DPYD, POP4, TJP1, FAM131B, CEP85, CRB1, ARHGAP25, CASP3, ATP5MJ, PLXNA1
